Organism: Homo sapiens
Source: Enrichr library LINCS L1000 Chem Pert
Set type: genes differentially expressed after treatment with a drug or compound
Resource: https://clue.io/

Up-regulated or higher (168):
C6orf47 MEIS3P1 BEST2 RAB3GAP2 BNIP3 ARHGDIA DECR2 AOX1 ELK1 LDB1 TAF9B ZNF821 CYP39A1 MAP3K4 JAG2 SDHAF3 AHCYL2 BBX RIPOR1 CSAD DSG2 CPNE6 DMTN C3orf36 AP1S1
PMM2 CCKBR PIK3R3 PTPRF GSC2 CCDC59 RELB DKK3 DCAF11 ARHGAP28 NBR1 COPS7B CLEC16A MAP2K2 SLCO5A1 FAM174C GTF2H3 FAM168B FAM182B AKR1C2 VCAM1 COL18A1 ATP6V0A2 ANO2 TCP10L3
COL1A1 ANGPTL2 EPHA3 ANGPT2 FZD9 PRCP CASQ2 APBB2 MAPKAPK5 COPA CCDC177 KIT CS BHMT2 BIRC2 HSPH1 ITSN2 CALU AKAP10 ZNF91 GHR CACNA1D DDX42 ABCC3 ATF7IP
KIAA0753 GADD45A ZNF586 BCL7C KDM6A PLS1 CACYBP SPP1 CHRNA2 APLNR TCF20 ADCYAP1 ACOX1 COPS8 NCR3 DST DPT PAGR1 MXI1 ACAT2 TBXA2R ZNF813 VWA7 GUCY1B1 KATNA1
CFH FBXO24 ADAMTS7 NTRK2 PPIG CCNA2 FAS CCND2 DTX2 GTF2E2 IL17RC BAX CDS2 DPM2 ANKRA2 FBXL14 GLRA1 HLA-F-AS1 DDX52 NOTCH1 DLGAP2 ZNF430 EPN2 ARHGEF2 CCDC144A
FZR1 ANO1 DHRS12 HAB1 AKAP1 ARHGAP11A CHST3 GOLGB1 CTNNA1 CRH EDEM3 ARID1A TRIM2 EI24 ETV2 GK GUCY1B2 CAPN9 CRISP1 GNAI3 PACSIN3 ABCD1 AP1G2 H2AX MTMR7
TAF7L EMG1 C11orf71 CCNA1 ERBB3 CDC20 BGN ANGPTL4 MARS1 APBA1 DNMT3L APOE ASCC3 C5 LST1 ALAS1 GALR2 CA12

Down-regulated or lower (212):
ZDHHC6, AMD1, DSP, AKR7A3, BEX4, EIF4A1, NR3C1, CTNND1, UBE2L6, ADAM28, ZNHIT6, HFE, DCAF8, AKTIP, EFCAB14, ATXN3, ALX3, GAS2, GOLPH3, ZNF148, HLA-DRB4, URI1, RBM6, HSD17B11, ZNF589,
BBIP1, CDKN1C, KHDC4, METTL4, TSPAN3, CRIM1, DCLK2, MSH6, ADAM11, NPBWR2, TXNL4B, C1orf159, RFX5, CD6, FAM13A, ABHD17A, CDV3, FDFT1, ZNF79, PRR15L, JPT2, GAPDH, RAC2, EPRS1, SHB,
ATP5MG, KIF14, GAL, CALY, NPRL2, CLCNKB, NELFB, VPS72, EXTL3, FKBP1A, UBE3C, CD209, ARL6IP4, APBB2, FERMT2, FEV, HMG20B, HR44, CLOCK, ARHGAP25, CTSE, FBLN2, FAM32A, AGER, B3GALT1,
DGKA, CMKLR1, CDC42EP2, HHEX, CASKIN2, CRYZ, NOSIP, IL16, HAVCR1, MYBL2, ACTR5, PLEKHH3, DAXX, COBLL1, ADGRB1, MRPL19, EDA, IFNGR1, MYL9, SPTAN1, ASMT, BLK, DLGAP4, CTRL, APEH,
ZNHIT2, RECK, ADGRE3, GABRR2, AURKA, NUS1P3, CAMK2G, EIF1, AKR1C1, AFF1, BICD2, FOXD2, CNN3, ARAP2, ELK4, LOC100170939, NUP133, WNT6, TMEM50A, EXOSC2, GM2A, CCL18, ACVR1B, ERLIN1, DDIT4,
FTSJ1, RAI14, SH3BP5, DMAC2L, ADM, ATP2A3, DTNA, DDX3X, MYO1F, CENPE, GPR137, TAF6, ENAH, FBXO9, CAP2, EHMT1, KRT4, CROCC, ASIC2, ACTN4, IQSEC3, NCK2, CBS, ARHGEF7, CDHR1,
GABRP, GATA3, DPF2, JMJD6, SOX11, APC2, TSR3, GUF1, CRY2, EIF2AK1, H3C8, EPHA3, DIPK2B, SMAD3, KCND3, MAPKAPK2, DPYSL4, FBXO42, GLUD2, H2BC8, SMNDC1, USP14, GPATCH1, RIDA, SLC25A46,
VAV3, CDX1, GFPT1, SGF29, GATA1, CAD, NOC2L, GAP43, FBXO11, AMH, TMCO1, DUSP4, PUM2, NIPSNAP1, EXOSC4, ANPEP, DEGS1, ZNF783, IFNA2, HSPB1, CDC16, HS6ST1, CCL5, ACTR2, COA1,
CEP57, PPP1CA, EBP, ARID4A, CLIC3, CHD3, GPX1, HILPDA, FXYD7, BCL2L10, GLRX3, RPAP1

Set: CPC005 HT29 24H-trichostatin a-10.0
